# alverine-2110

Organism: Homo sapiens
Source: Harmonizome dataset CMAP Signatures of Differentially Expressed Genes for Small Molecules
Set type: small molecule perturbation
Association: gene-small molecule associations by differential expression of gene following small molecule perturbation
Measurement: gene expression by microarray

Increased expression (100):
ABCB9, ANKMY1, AP1S1, APC, APLP2, APOBEC3G, APP, ARPP19, ARSB, ATXN7L3B, CPPED1, CPT1A, CXCL5, DCAF4, DHRS12, DLX2, DUSP1, EGFL7, EGFR, ELOVL5, EPRS1, FCF1, FGF5, FOXG1, GAL3ST4,
GAS7, GPER1, H1-0, HERC3, HMGCS1, HOOK1, HOXB5, ICOSLG, IFI6, IL15, IL1RN, INPP5B, ITFG2, JAK2, JPT2, LDB1, LMNA, LTBP4, LYPD3, MAPK14, MCL1, MDFIC, MET, MGAT2, MIIP,
MMP14, MT1F, NFKBIL1, NKTR, NOL12, NR2F6, OR7E156P, PBX2, PBXIP1, PDGFA, PDGFRA, PHF20L1, PKP3, PRF1, PRR14L, RAB27B, RRAD, RRN3P1, SARS2, SCAMP1, SCYL2, SEL1L, SKP2, SLC68A1, SNAPC2,
SORBS2, STC1, STK4, STX6, TAP2, TCF4, TGFBRAP1, TIAM1, TLE3, TM2D1, TMBIM1, TRAF4, TRIM25, TSNAXIP1, TTLL7, UBOX5, WASHC4, WDR4, WDR91, WIPI2, ZBTB40, ZC3H7B, ZNF224, ZNF385D, ZNF669

Decreased expression (100):
ACTG2, ACYP2, ADCY7, APBA2, ARHGEF10L, ARRB2, ASCC2, ATP8B2, AUH, BBOF1, BCL2L2, BOLA1, C1orf105, C1orf159, CAMTA2, CARD8, CCL20, CDK3, CLUH, CNTNAP1, CPSF7, CTSF, CYP27A1, DDX54, EFNA3,
EPHB6, FAM50B, FAM53B, FMO4, GDPD3, GFPT2, GMIP, GUSBP3, HERC6, HIRA, HSPA2, IMPACT, IREB2, IRF2BP1, ITGA3, ITGB2, KRT86, KRT8P12, LMCD1, LRFN4, LRRC61, MAN2C1, MOXD1, MTMR6, NOTCH1,
NPFFR1, NUDT3, NUP62CL, OVGP1, PC, PCOTH, PCYT2, PLCB3, PLD2, PLD3, PLEKHF1, PLXNA3, PRMT7, PTPN9, RAB4B, RASSF1, RIN1, SAMD9, SCAI, SCEL, SEC14L2, SERPINH1, SIX1, SKIC2, SLC20A2,
SLC25A10, SNIP1, SNTA1, SOD3, SPEG, STIM1, TBC1D17, TEDC2, THBS3, TNKS2, TOLLIP, TOPORS, TRMT61A, TTBK2, TUBA3C, TUBA3D, UBQLN4, WNT7A, ZNF282, ZNF408, ZNF551, ZNF592, ZNF804A, ZNF84, ZNF862
